Organism: Homo sapiens
Source: BioGRID ORCS
Library: Toronto Knockout version 3 (TKOv3) (CRISPRn, knockout, Cas9)
Format: Pool, positive and negative selection
Genes scored: 17272
Analysis: DrugZ
Hit criterion: Score.1 (Z-score) < -3.0 OR Score.1 (Z-score) > 6.0
Study: Olivieri M (2020), PMID 32649862

Hits (99):
- POLE4 (DNA polymerase epsilon 4, accessory subunit): Z-score -18.7
- POLE3 (DNA polymerase epsilon 3, accessory subunit): Z-score -14.5
- RAD1 (RAD1 checkpoint DNA exonuclease): Z-score -13.3
- LCMT1 (leucine carboxyl methyltransferase 1): Z-score -10.7
- MAD2L2 (mitotic arrest deficient 2 like 2): Z-score -10.6
- DSCC1 (DNA replication and sister chromatid cohesion 1): Z-score -10.6
- RTEL1 (regulator of telomere elongation helicase 1): Z-score -10.5
- HUS1 (HUS1 checkpoint clamp component): Z-score -9.75
- PKMYT1 (protein kinase, membrane associated tyrosine/threonine 1): Z-score -9.57
- DHX35 (DEAH-box helicase 35): Z-score -9.15
- DUT (deoxyuridine triphosphatase): Z-score -8.72
- CFAP20 (cilia and flagella associated protein 20): Z-score -8.57
- CIP2A (cellular inhibitor of PP2A): Z-score -8.46
- ATM (ATM serine/threonine kinase): Z-score -8.44
- RNASEH2A (ribonuclease H2 subunit A): Z-score -8.32
- RAD9A (RAD9 checkpoint clamp component A): Z-score -8.31
- CHTF8 (chromosome transmission fidelity factor 8): Z-score -7.93
- YWHAE (tyrosine 3-monooxygenase/tryptophan 5-monooxygenase activation protein epsilon): Z-score -7.53
- USP37 (ubiquitin specific peptidase 37): Z-score -7.26
- HIRA (histone cell cycle regulator): Z-score -7.17
- ATG9A (autophagy related 9A): Z-score -7.06
- TADA1 (transcriptional adaptor 1): Z-score -6.9
- PHF12 (PHD finger protein 12): Z-score -6.74
- RAD17 (RAD17 checkpoint clamp loader component): Z-score -6.14
- CABIN1 (calcineurin binding protein 1): Z-score -6.12
- PUM1 (pumilio RNA binding family member 1): Z-score -6.05
- SNRNP40 (small nuclear ribonucleoprotein U5 subunit 40): Z-score -5.72
- FAAP100 (FA core complex associated protein 100): Z-score -5.66
- FANCF (FA complementation group F): Z-score -5.55
- FAAP24 (FA core complex associated protein 24): Z-score -5.5
- RAD51B (RAD51 paralog B): Z-score -5.39
- WEE1 (WEE1 G2 checkpoint kinase): Z-score -5.36
- PALB2 (partner and localizer of BRCA2): Z-score -5.11
- ATR (ATR checkpoint kinase): Z-score -5.11
- CDK10 (cyclin dependent kinase 10): Z-score -4.99
- EMSY (EMSY transcriptional repressor, BRCA2 interacting): Z-score -4.98
- SUPT20H (SPT20 homolog, SAGA complex component): Z-score -4.81
- RNASEH2C (ribonuclease H2 subunit C): Z-score -4.76
- SNRPA (small nuclear ribonucleoprotein polypeptide A): Z-score -4.69
- BRCA2 (BRCA2 DNA repair associated): Z-score -4.67
- FANCI (FA complementation group I): Z-score -4.66
- AGK (acylglycerol kinase): Z-score -4.65
- BOD1L1 (biorientation of chromosomes in cell division 1 like 1): Z-score -4.63
- ENY2 (ENY2 transcription and export complex 2 subunit): Z-score -4.51
- ANAPC15 (anaphase promoting complex subunit 15): Z-score -4.49
- PPP1R8 (protein phosphatase 1 regulatory subunit 8): Z-score -4.4
- CKS2 (CDC28 protein kinase regulatory subunit 2): Z-score -4.35
- GATAD1 (GATA zinc finger domain containing 1): Z-score -4.35
- PPIE (peptidylprolyl isomerase E): Z-score -4.27
- SEM1 (SEM1 26S proteasome subunit): Z-score -4.25
- DDX42 (DEAD-box helicase 42): Z-score -4.2
- CCNC (cyclin C): Z-score -4
- S1PR1 (sphingosine-1-phosphate receptor 1): Z-score -3.99
- RNASEH2B (ribonuclease H2 subunit B): Z-score -3.97
- MTA2 (metastasis associated 1 family member 2): Z-score -3.96
- FANCL (FA complementation group L): Z-score -3.95
- HAPSTR1 (HUWE1 associated protein modifying stress responses): Z-score -3.9
- PRIM1 (DNA primase subunit 1): Z-score -3.88
- RTN4RL1 (reticulon 4 receptor like 1): Z-score -3.86
- PPIL1 (peptidylprolyl isomerase like 1): Z-score -3.81
- RRM1 (ribonucleotide reductase catalytic subunit M1): Z-score -3.76
- CBFB (core-binding factor subunit beta): Z-score -3.74
- FANCM (FA complementation group M): Z-score -3.71
- NUP188 (nucleoporin 188): Z-score -3.71
- FANCE (FA complementation group E): Z-score -3.7
- MECR (mitochondrial trans-2-enoyl-CoA reductase): Z-score -3.69
- MCM9 (minichromosome maintenance 9 homologous recombination repair factor): Z-score -3.67
- THAP7 (THAP domain containing 7): Z-score -3.65
- MNAT1 (MNAT1 component of CDK activating kinase): Z-score -3.63
- STIP1 (stress induced phosphoprotein 1): Z-score -3.58
- MDC1 (mediator of DNA damage checkpoint 1): Z-score -3.56
- SETD2 (SET domain containing 2, histone lysine methyltransferase): Z-score -3.53
- TLK2 (tousled like kinase 2): Z-score -3.52
- KANSL3 (KAT8 regulatory NSL complex subunit 3): Z-score -3.45
- KDM5A (lysine demethylase 5A): Z-score -3.44
- REV3L (REV3 like, DNA directed polymerase zeta catalytic subunit): Z-score -3.43
- SLC25A28 (solute carrier family 25 member 28): Z-score -3.42
- EIF3K (eukaryotic translation initiation factor 3 subunit K): Z-score -3.42
- FANCG (FA complementation group G): Z-score -3.41
- APEX2 (apurinic/apyrimidinic endodeoxyribonuclease 2): Z-score -3.41
- FANCA (FA complementation group A): Z-score -3.4
- NPHP1 (nephrocystin 1): Z-score -3.35
- BRAP (BRCA1 associated protein): Z-score -3.32
- C5orf22 (chromosome 5 open reading frame 22): Z-score -3.32
- TSC1 (TSC complex subunit 1): Z-score -3.29
- DNTTIP1 (deoxynucleotidyltransferase terminal interacting protein 1): Z-score -3.28
- FBXO44 (F-box protein 44): Z-score -3.25
- TRNAU1AP (tRNA selenocysteine 1 associated protein 1): Z-score -3.22
- RRP12 (ribosomal RNA processing 12 homolog): Z-score -3.19
- FANCC (FA complementation group C): Z-score -3.18
- POLA2 (DNA polymerase alpha 2, accessory subunit): Z-score -3.18
- USP19 (ubiquitin specific peptidase 19): Z-score -3.17
- DHX9 (DExH-box helicase 9): Z-score -3.16
- OR52M1 (olfactory receptor family 52 subfamily M member 1): Z-score -3.13
- POLE (DNA polymerase epsilon, catalytic subunit): Z-score -3.12
- HELQ (helicase, POLQ like): Z-score -3.05
- PTEN (phosphatase and tensin homolog): Z-score -3.02
- HELB (DNA helicase B): Z-score -3.01
- RNF168 (ring finger protein 168): Z-score -3.01

Screen: Increased/decreased drug resistance in hTERT-RPE1, AZD6738 0.5 µM
KO of genes with a negative Z-score confers sensitivity to drug KO of genes with a positive Z-score confers resistance to drug
Cells: hTERT-RPE1 (Retinal Pigment Epithelium Cell Line)
Setup: Drug Exposure, 18 Days, AZD6738 0.5 µM
Phenotype: response to chemicals
